Gene list: CPC001 HCC515 24H-zaprinast-10.0
Species: Homo sapiens
Database: Enrichr library LINCS L1000 Chem Pert
Set type: genes differentially expressed after treatment with a drug or compound
Resource: https://clue.io/

Up-regulated or higher (108):
HUNK KTN1 LHCGR SASH3 CCKBR CPD P2RY13 RNF167 CDK7 ATP6V0A1 CDC14B NPM3 PLCE1 HUS1 RPAIN CPOX RTN3 PRDM10 CEP170 IGHMBP2 MARS1 LGR4 TM4SF1 SNX11 EXOSC4
BRD3OS NEUROD6 SMPD1 PPFIBP2 CAST LGI2 NRXN2 DECR2 CTSE PHKA1 H2BC8 LILRA2 CD44 ABCB6 MAP7D3 ACTG1 TAPBPL ACLY BMP3 TANK RBKS GTPBP8 ZNF10 EPHX2 SYT11
AOX1 NPM1 COPS8 GFUS IL16 GOLT1B RPL28 TM6SF1 IPO7 FSD1 NRF1 TPD52L2 IQCH PPIA YME1L1 TBC1D15 GTF3C2 IL22RA1 BNIP3 NPRL3 PRAF2 ATN1 IGHM ASB4 RNF19B
NTRK2 CCND2 MLEC PCBD1 ACD ZNF451 CEP76 NCAPD2 CR2 ZNF33B TAX1BP1 COPS7B GBE1 TOMM34 KCNJ5 PSORS1C2 PRDM16 CFTR PRR16 SOS2 PTMA WSB1 DNM1L THAP12 DEFB1
MOG ITGB1BP1 XK NPR1 TJAP1 TBX10 HNRNPR IER3

Down-regulated or lower (54):
- CENPS (centromere protein S)
- EIF4ENIF1 (eukaryotic translation initiation factor 4E nuclear import factor 1)
- CSPG4 (chondroitin sulfate proteoglycan 4)
- GOLGB1 (golgin B1)
- GNA15 (G protein subunit alpha 15)
- CASP10 (caspase 10)
- NR3C1 (nuclear receptor subfamily 3 group C member 1)
- CELSR3 (cadherin EGF LAG seven-pass G-type receptor 3)
- DLEC1 (DLEC1 cilia and flagella associated protein)
- ERG (ETS transcription factor ERG)
- AKR1C1 (aldo-keto reductase family 1 member C1)
- ARID1A (AT-rich interaction domain 1A)
- CLN5 (CLN5 lysosomal BMP synthase)
- ZNF287 (zinc finger protein 287)
- ATXN7L1 (ataxin 7 like 1)
- APOC4 (apolipoprotein C4)
- ZNF862 (zinc finger protein 862)
- AP1M2 (adaptor related protein complex 1 subunit mu 2)
- FANCI (FA complementation group I)
- ABHD5 (abhydrolase domain containing 5, lysophosphatidic acid acyltransferase)
- DRAP1 (DR1 associated protein 1)
- ART3 (ADP-ribosyltransferase 3 (inactive))
- PLXNA1 (plexin A1)
- KAZALD1 (Kazal type serine peptidase inhibitor domain 1)
- L1TD1 (LINE1 type transposase domain containing 1)
- UTP25 (UTP25 small subunit processome component)
- ATG3 (autophagy related 3)
- ADA (adenosine deaminase)
- ATP6V1D (ATPase H+ transporting V1 subunit D)
- HTR3A (5-hydroxytryptamine receptor 3A)
- CGREF1 (cell growth regulator with EF-hand domain 1)
- BCLAF1 (BCL2 associated transcription factor 1)
- DEXI (Dexi homolog)
- FKBP8 (FKBP prolyl isomerase 8)
- FAM163A (family with sequence similarity 163 member A)
- CCNF (cyclin F)
- ARHGAP35 (Rho GTPase activating protein 35)
- E2F4 (E2F transcription factor 4)
- ATP4B (ATPase H+/K+ transporting subunit beta)
- KDELR2 (KDEL endoplasmic reticulum protein retention receptor 2)
- CCDC40 (coiled-coil domain 40 molecular ruler complex subunit)
- B3GALT2 (beta-1,3-galactosyltransferase 2)
- SBSPON (somatomedin B and thrombospondin type 1 domain containing)
- ARHGAP15 (Rho GTPase activating protein 15)
- GAS2 (growth arrest specific 2)
- CEBPE (CCAAT enhancer binding protein epsilon)
- NXT1 (nuclear transport factor 2 like export factor 1)
- NTRK2 (neurotrophic receptor tyrosine kinase 2)
- ESRRA (estrogen related receptor alpha)
- CACNB1 (calcium voltage-gated channel auxiliary subunit beta 1)
- EPOR (erythropoietin receptor)
- BCAT1 (branched chain amino acid transaminase 1)
- TGFB3 (transforming growth factor beta 3)
- FAM53B (family with sequence similarity 53 member B)
